Gene list: ribavirin-6521
Species: Homo sapiens
Database: Harmonizome dataset CMAP Signatures of Differentially Expressed Genes for Small Molecules
Set type: small molecule perturbation
Association: gene-small molecule associations by differential expression of gene following small molecule perturbation
Measurement: gene expression by microarray

Increased expression (99):
- COL4A3 (collagen type IV alpha 3 chain)
- SNCG (synuclein gamma)
- TRMT44 (tRNA methyltransferase 44 homolog)
- UTRN (utrophin)
- HMG20B (high mobility group 20B)
- QPCTL (glutaminyl-peptide cyclotransferase like)
- SIPA1 (signal-induced proliferation-associated 1)
- BNC2 (basonuclin zinc finger protein 2)
- ZNF318 (zinc finger protein 318)
- EDA (ectodysplasin A)
- CDC42EP1 (CDC42 effector protein 1)
- TNS2 (tensin 2)
- IGHMBP2 (immunoglobulin mu DNA binding protein 2)
- LIN7A (lin-7 cell polarity scaffold A)
- GFI1 (growth factor independent 1 transcriptional repressor)
- SLC30A3 (solute carrier family 30 member 3)
- HRH2 (histamine receptor H2)
- CACNA1S (calcium voltage-gated channel subunit alpha1 S)
- GRB10 (growth factor receptor bound protein 10)
- CRIP1 (cysteine rich protein 1)
- BCKDHB (branched chain keto acid dehydrogenase E1 subunit beta)
- IGFALS (insulin like growth factor binding protein acid labile subunit)
- KCNN1 (potassium calcium-activated channel subfamily N member 1)
- SPON1 (spondin 1)
- HGD (homogentisate 1,2-dioxygenase)
- CAPN9 (calpain 9)
- SLC8A1 (solute carrier family 8 member A1)
- TNFRSF13B (TNF receptor superfamily member 13B)
- H1-6 (H1.6 linker histone, cluster member)
- FOXH1 (forkhead box H1)
- EPHB2 (EPH receptor B2)
- WIPF1 (WAS/WASL interacting protein family member 1)
- ISG20 (interferon stimulated exonuclease gene 20)
- GEM (GTP binding protein overexpressed in skeletal muscle)
- TMEM212 (transmembrane protein 212)
- GJB1 (gap junction protein beta 1)
- DCC (DCC netrin 1 receptor)
- SLC7A1 (solute carrier family 7 member 1)
- CEP250 (centrosomal protein 250)
- KRT12 (keratin 12)
- USB1 (U6 snRNA biogenesis phosphodiesterase 1)
- MECOM (MDS1 and EVI1 complex locus)
- CYP2E1 (cytochrome P450 family 2 subfamily E member 1)
- COL1A1 (collagen type I alpha 1 chain)
- GPR68 (G protein-coupled receptor 68)
- CDH2 (cadherin 2)
- KLHL22 (kelch like family member 22)
- RGCC (regulator of cell cycle)
- ADAM7 (ADAM metallopeptidase domain 7)
- BTN2A2 (butyrophilin subfamily 2 member A2)
- ZMIZ2 (zinc finger MIZ-type containing 2)
- IKBKB (inhibitor of nuclear factor kappa B kinase subunit beta)
- ARTN (artemin)
- ZBTB39 (zinc finger and BTB domain containing 39)
- MOCS1 (molybdenum cofactor synthesis 1)
- SLC24A3 (solute carrier family 24 member 3)
- HCN2 (hyperpolarization activated cyclic nucleotide gated potassium and sodium channel 2)
- FGR (FGR proto-oncogene, Src family tyrosine kinase)
- PALM (paralemmin)
- HLA-DQB1 (major histocompatibility complex, class II, DQ beta 1)
- CEMIP (cell migration inducing hyaluronidase 1)
- JAK2 (Janus kinase 2)
- BTF3P11 (basic transcription factor 3 pseudogene 11)
- PDE11A (phosphodiesterase 11A)
- SGK1 (serum/glucocorticoid regulated kinase 1)
- SPOCK2 (SPARC (osteonectin), cwcv and kazal like domains proteoglycan 2)
- EGR3 (early growth response 3)
- CLIP2 (CAP-Gly domain containing linker protein 2)
- SCUBE3 (signal peptide, CUB domain and EGF like domain containing 3)
- TENT5C (terminal nucleotidyltransferase 5C)
- HOXA7 (homeobox A7)
- WNT6 (Wnt family member 6)
- CALB2 (calbindin 2)
- CLEC10A (C-type lectin domain containing 10A)
- DRC3 (dynein regulatory complex subunit 3)
- CCND2 (cyclin D2)
- ZNF528 (zinc finger protein 528)
- CXCR2 (C-X-C motif chemokine receptor 2)
- CASP10 (caspase 10)
- SND1-IT1 (SND1 intronic transcript 1)
- THY1 (Thy-1 cell surface antigen)
- ZNF112 (zinc finger protein 112)
- AZGP1 (alpha-2-glycoprotein 1, zinc-binding)
- CRHR2 (corticotropin releasing hormone receptor 2)
- CACNA1I (calcium voltage-gated channel subunit alpha1 I)
- SERPINB13 (serpin family B member 13)
- VDR (vitamin D receptor)
- NRAP (nebulin related anchoring protein)
- EFNB3 (ephrin B3)
- CYP4F8 (cytochrome P450 family 4 subfamily F member 8)
- TCF20 (transcription factor 20)
- MAPK8 (mitogen-activated protein kinase 8)
- SGCD (sarcoglycan delta)
- HTR7 (5-hydroxytryptamine receptor 7)
- AASS (aminoadipate-semialdehyde synthase)
- CAVIN1 (caveolae associated protein 1)
- DCLK2 (doublecortin like kinase 2)
- CFAP410 (cilia and flagella associated protein 410)
- RELB (RELB proto-oncogene, NF-kB subunit)

Decreased expression (99):
ACSF2, ADCY6, ALDH3B1, ANP32A-IT1, ANXA2P3, BCAS1, BIRC7, BMAL2, C1orf105, C8ORF60, CCDC85C, CCP110, CD82, CDH10, CDK20, CDKL3, CHRNB2, CHST11, COX6A2, CST6, CWC25, CYP2R1, DRC8, EMSY, ENO2,
ERMAP, F3, FBXO22, FBXO31, FGD6, FOXN2, FPGS, FSD1, GALK1, GNAZ, GUCY1B2, H1-4, H4C1, H4C6, HSD17B1, ITPKB, KCTD7, KIAA0753, KLF3, KLHL25, LAMP3, LCP1, LINC03124, LMTK1, LRRC61,
LY6G5C, MACO1, MAP3K1, MAP3K14, MAST3, MBTD1, MBTPS2, MEIS1, MON1B, NLGN1, NOL12, NUAK1, ONECUT2, PAIP2B, PER3, PROS1, RAB3IL1, RIGI, RNASEL, RNF25, RNPEPL1, SCAI, SH2D4A, SKA1, SLC26A6,
SPACA9, ST3GAL5, STIM1, SYNC, TAB1, TARP, TCHH, THOP1, TMEM120B, TRMT9B, UAP1L1, USP5, VEGFC, WDR19, WDR7, XRCC3, ZDHHC11, ZNF446, ZNF492, ZNF516, ZNF675, ZNF747, ZNF750, ZNF768
